Organism: Homo sapiens
Source: KEA3, L1000FWD kinase drug targets library
Content: genes that change under drugs that target the kinase (L1000)

Genes (460):
ABAT, ABCC5, ABCD3, ABHD4, ABL1, ACD, ACKR3, ACOX1, ACP6, ADA, ADAM12, ADAM28, ADGRA3, ADGRE5, ADGRG1, ADGRL1, ADGRL4, ADM, AK4, AKAP1, AKR1B10, AKR7A2, ALB, ALCAM, ALDH1A1,
ALDH2, ALDOC, AMIGO2, ANG, ANGPT1, ANXA11, ANXA5, ARG2, ARHGDIB, ARHGEF6, ARL4A, ASCL1, ASNS, ASPA, ASRGL1, ATF5, ATP1B3, ATP2B4, ATP9A, AUTS2, B4GALT5, BAD, BASP1, BAZ1A, BBOX1,
BEX3, BHLHE40, BNIP3, BNIP3L, BRD2, BTBD3, BZW2, CA2, CAMP, CASP7, CAST, CBR3, CCL5, CCN3, CD40, CD47, CD52, CD58, CD9, CD93, CDH11, CDH6, CDKN1A, CDKN1C, CGRRF1,
CHAC1, CHEK1, CHP1, CHRDL1, CIAPIN1, CLCA2, CLDN5, CLEC3B, CLIC2, CLIC3, COBL, COBLL1, COG7, COL11A1, COL16A1, COL1A1, COL5A1, COL7A1, COMP, COXFA4L2, CPE, CRIP1, CRISP3, CRLF1, CTAG2,
CTBP2, CTPS1, CTSC, CTSK, CXCL13, CXCL14, CXCL5, CYP51A1, CYTH1, DACT1, DCUN1D4, DDIT4, DDX21, DDX3Y, DEFB1, DHRS11, DNAJA1, DNAJC6, DPP4, DSE, DSP, DUSP1, DUSP2, DUSP3, ECT2,
EDN1, EEIG1, ELAPOR1, EMX2, ENPP1, EPB41L3, EPHB2, ERAP2, ESR1, EVL, F3, FABP3, FABP7, FADD, FAR2, FBN1, FDFT1, FGFR1, FHL1, FKBP11, FLG, FLNB, FLRT2, FN1, FNBP1,
FOXC1, FSCN1, FTL, FXYD2, GADD45B, GALC, GALNT10, GATA6, GEM, GFPT2, GJA1, GLDC, GLIPR1, GNAI2, GOLT1B, GPM6B, GPSM2, GREB1, GSTA1, GTF3A, GYG1, HACD1, HAPLN1, HAS2, HCP5,
HDAC9, HIGD1A, HLA-DPA1, HLA-DQA1, HLA-DQB1, HMOX1, HOMER3, HOPX, HOXA10, HSP90AA1, HSPA1A, HSPA4L, HSPD1, HTRA1, IDS, IER3, IFI16, IFIT1, IFITM1, IFNGR1, IGF1, IGF1R, IGFBP3, IGHM, IL17RB,
INHBA, IQGAP1, IRF7, ISLR, ITGA5, ITGA6, JCHAIN, JMJD6, KANK1, KAZN, KDELR1, KDELR2, KDM3A, KIF14, KLF10, KLF4, KLF6, KLHL23, KLK10, KLRB1, KPNA2, KPNB1, KRT13, KRT19, KRT20,
KRT23, KRT8, L1CAM, LAPTM4B, LBH, LGMN, LMO2, LOX, LPL, LRIG1, LRRC8B, LTBP2, LY86, MAL, MALL, MAN1C1, MANSC1, MAP7, MARCKS, MARCKSL1, MBP, MCAM, MCTP2, MDK, ME2,
MFAP2, MGLL, MICAL2, MICALL1, MLPH, MMP10, MMP8, MREG, MRPS2, MSMB, MSRB1, MSX1, MT1E, MT1G, MT1M, MTCL1, NAB1, NAE1, NAT1, NCAM1, NCBP2, NDRG2, NEDD9, NELL2, NFAT5,
NHERF1, NIP7, NLGN1, NMI, NOP16, NOP56, NPAS2, NTRK2, NUAK1, NUPR1, OLFM1, OLFML3, OS9, OSBPL3, P4HA1, P4HA2, PAN2, PAPPA, PAPSS2, PAX2, PAX8, PBX3, PCK2, PCOLCE2, PDGFC,
PDGFRL, PECR, PELI1, PENK, PGC, PGF, PHACTR2, PI3, PID1, PIK3C2B, PKM, PLAGL1, PLBD1, PLN, PLOD2, PLP1, PLS1, PLSCR3, PLTP, PMEPA1, PODXL, POLD4, PPARG, PPL, PPP1R13L,
PRKAR2B, PRODH, PRRC2C, PRSS8, PRUNE2, PSMB8, PSMB9, PTP4A1, PTP4A2, PTPRK, PYCR1, QKI, RAB11FIP2, RAB2A, RARRES2, RBP1, RBPMS, RCAN2, RCN3, RELN, RFX5, RGS13, RGS4, RHOB, RNASE1,
RNASE4, RNH1, ROBO1, RORA, RPS4Y1, RRAGD, RRBP1, RRM2, RUNX3, S100A12, S100A7, S100A8, S100A9, S100B, SCGB1A1, SCGB2A1, SEC61G, SELENOP, SERPINA1, SERPINA5, SERPINB1, SERPINE1, SERPINE2, SH3YL1, SHMT2,
SIK1, SKAP2, SLA, SLC16A7, SLC1A1, SLC25A16, SLC27A2, SLC2A3, SLC30A1, SLC39A6, SLC3A2, SLC5A3, SLC7A11, SLC7A5, SLCO4A1, SMAD7, SNAI1, SNCA, SNTB1, SNX10, SORBS1, SOX4, SPAG4, SPATS2L, SPON1,
SPRR1A, SPRR1B, SPRR3, SQOR, SRD5A1, SRGN, SSH1, STK26, STUB1, STX1A, SVIL, SYNPO, TACC2, TBC1D8, TBX2, TCAF1, TCF7L2, TCFL5, TES, TFAP2A, TFF1, TFF3, TFPI2, TGFB1, TGFBI,
TGM2, THBS1, TIAM1, TIMP1, TJP2, TMBIM6, TMEM45A, TMEM47, TNS1, TPD52, TRAK2, TRD, TRDV3, TRHDE, TRIM14, TRIM29, TUBB2A, TUBB6, TUSC3, UBE2J1, UBE2L6, UCP2, VCAN, VDAC1, VEGFA,
VEGFC, VLDLR, WDR12, WDTC1, WWC3, WWP1, XPO7, XYLT1, YIPF5, ZNF512B

Set: TGFBR1 CPC003 HA1E 24H:BRD-K06234293-001-01-8:10
